TRIAP1
Homo sapiens, CM4AI KOLF21J CRISPRi Gene Perturbation Atlas, Harmonizome

Up-regulated genes (204):
CRYBA1, ANO3, NR1I3, DAAM1, RFPL1, OR13G1, PSKH2, PARP15, UBE2QL1, MYBPC1, GP1BA, CLEC4D, TF, SEL1L2, EPB42, MRPS18B, RRAD, TAS2R43, POMC, DNAJC3, UBR4, RSPH10B, METTL9, SLC12A3, DHH,
SACK1D, FYB1, CASS4, IGF2, UFL1, TMEM225B, CEACAM20, AVPR1A, SMIM32, TMT1B, PCDHGA7, PCDHGA9, DDX46, MAG, LOC128125816, EIF1AD, EVI2A, DUOX2, PLGLB1, ASPSCR1, ADGRA3, SIRAL1, TMPRSS3, OR2AT4, TMEM82,
FGF8, AZU1, FAM222A, WDR87, CXCL16, GSTT2B, NGF, SPOCK2, MYT1L, CFHR3, UNC93A, MZB1, SEH1L, PSORS1C1, OC90, TEKT5, QSOX2, VSIG1, KRTAP13-4, ABCG8, ZNF705A, SMPX, ERAS, GH1, LDB2,
SNPH, ASIC3, SRL, SOSTDC1, RASAL3, SLC6A12, C12orf75, IL1A, BORA, C20orf204, TEX46, MYH7, PAX7, SPDYE6, LKAAEAR1, NRBF2, CNTNAP4, SLC39A5, NEUROG3, FGF16, CEL, TSC2, TMPRSS4, REP15, TMC2,
NCKAP1L, MYH7B, MIA, TMPRSS11A, PTH2, SPESP1, LCT, CHADL, ENTPD8, EXTL1, SELL, HCRT, IDI2, ACVRL1, SQOR, NANOS2, ALDOB, FGF7, ERF, GRIA1, MDFIC2, CDH5, NPNT, ALPK2, OR2F2,
GARIN5B, CD300LG, CALR3, SLC22A6, CLEC19A, DAB2, PTK6, PSMD13, TRIM15, TMPRSS12, DRC7, BFSP2, XK, KLHL1, GDPGP1, HSD17B13, KCNIP3, DUSP9, CFAP141, XPR1, RANGAP1, ABCB11, CFAP206, CA9, IL6,
ADPRH, OSBPL11, GCKR, MAGEA12, GRM2, SLC7A7, GPR68, NME5, PSG3, VWA3B, INIP, MINAR2, CACNA1S, DNAAF19, POU3F2, MYOM3, DNAI2, SLCO2B1, CXCR2, THRSP, NIPAL4, GJC2, ABLIM3, OVGP1, CABP5,
VIT, MICU1, IFT27, PTPRQ, SPMIP9, NEUROD1, LTK, ZNF230, SMIM43, TAS2R5, NRG4, MAMLD1, CYP2W1, PLGLB2, PTX3, ERLIN2, MAP6, PCDHAC2, KCNAB3, SIX1, CFAP74, GON4L, MORN5, EFCAB3, C17orf113,
IRX1, COA3, SAMD15, CFAP65
